Organism: Homo sapiens
Source: Enrichr library L1000 Kinase and GPCR Perturbations
Set type: genes differentially expressed after knockdown, knockout, mutation or overexpression of the named gene
Resource: https://clue.io/

Up-regulated or higher (300):
ABCC8 ACTL7A ADAM18 ADAM30 ADARB2 ADGRB3 ADPRH ADRA1A ADRB1 AKAP4 AKAP6 ALKBH4 ANGPT4 ANKMY1 AP4S1 APEX1 ARHGDIG ASB1 ASS1 ATXN3L ATXN7L1 AVPR1A B3GALT1 BEAN1 BMP3
BMP7 BTBD7 BTN2A1 C14ORF56 C22orf31 CACNB2 CALCR CAMK2N1 CAMK4 CAPN5 CATSPERG CBL CBX2 CCDC134 CCDC177 CCDC70 CCDC87 CCIN CDH9 CDK20 CDX4 CFAP46 CFAP74 CHRNA6 CMA1
CRABP1 CRHR2 CRYBA2 CRYGA CSF1 CTAGE11P CXCL2 CYLC2 DAB1 DCHS2 DIO3 DKFZP434A062 DLGAP1 DLGAP2 DNAH3 DNAJC28 DNM1 DPH5 DRD3 DVL2 DYM EEF1A1 EFCC1 EFNA2 ELL
EPPIN ETV2 FAM149B1 FAM182B FAM224A FANCC FARP2 FBXL18 FBXO24 FER1L4 FKBP4 FLJ20712 FN3K FNDC11 FNDC8 FOXC2 GALR1 GBX1 GDF11 GDF15 GK2 GNAI3 GPR135 GPR173 GPR31
GPR68 GPX5 GRIA4 GRK4 GSG1 GSTCD GTF3C5 GUCA1A GUCY2F H2AC18 H2AP H3-4 H4C7 HABP4 HAND2 HCN4 HES2 HGC6.3 HOXB8 HR44 HS3ST3B1 HTR4 IKZF1 INCENP INHA
INSL6 IZUMO4 JAK3 KCNC1 KCNJ13 KCNJ14 KCNQ2 KDM4D KIR3DX1 KLF17P1 KLHL4 KLKB1 KRT83 KXD1 L2HGDH LDHAL6B LFNG LINC00837 LINC02249 LINC03124 LLPH LOC100287483 LOC647070 LOC729164 LPAL2
LY6G6E LZTS1 MAPK8IP1 MAU2 MCF2 MED14 MED31 MIP MOS MPIG6B MROH7 MRPL20 MRPL41 MTERF1 MTNR1A MTNR1B MUSK MYO7B NAG18 NEUROD4 NFKB2 NFRKB NLE1 NOP14-AS1 NPY2R
NR6A1 NRF1 NRG2 OBP2A OR10C1 OR10H2 OR10J1 OR11A1 OR3A1 OR7A17 OSBPL7 OTOF PAX3 PAX7 PCDHGA3 PCNX1 PDE11A PFN1 PIWIL2 PLEKHA8P1 POMT2 POU3F3 PPY2P PQBP1 PRM1
PRMT8 PRO2964 PRRG3 PSMD9 PVT1 RAN RASGRP2 RBMXL2 RFPL3S RFX1 RIMS2 RNF17 RNF32 RPA4 RPAIN RPL13A RPL23A RPL27 RPL30 RPL32 RPL41 RPL5 RPL7 RPL7A RPS10
RPS14 RPS15A RPS18 RPS2 RPS24 RPS27 RPS3A RPUSD2 RXFP3 SARDH SARS1 SCAND2P SCLY SCYL3 SDHA SDHAP1 SEC14L3 SERBP1 SH2D3C SIRT4 SLC13A2 SLC24A2 SLC25A6 SLC6A2 SLC7A4
SMIM7 SOX1 SPATA6 SSX5 ST8SIA2 STAB2 SUPT3H SURF2 SUV39H1 SYN2 SYNGR4 TACR1 TAF4B TCP11 TDRD1 TEX13B TEX28 TIMP1 TLX2 TMOD2 TMSB10 TNFSF11 TOE1 TRBV10-2 TREH
TRPC3 TSBP1 TSKS TSSK2 TULP2 UBE3A ULK4 UNC5C UTF1 VIP VPS37A WNT16 WNT3 XCR1 ZFP30 ZKSCAN5 ZNF174 ZNF205-AS1 ZNF287 ZNF324 ZNF391 ZNF778 ZNF839 ZP2 ZSWIM1

Down-regulated or lower (300):
FRMD8 HMGXB3 H4C13 GALR2 MAP4 ENTPD2 FURIN TEX261 INTS15 AGFG1 C5AR2 UBE2D4 THPO KIAA0509 GPR107 FOXN1 GTF2A1 SLC35E1 TM9SF4 HUWE1 INTS1 APBB2 SIPA1L3 NIPAL2 CDKL2
SLC5A2 AANAT BTN2A3P ATP13A2 OXA1L ALX3 DRG2 ZSCAN5A RABEP2 ASMTL-AS1 USF2 PLAA TMEM222 CHIA STAT2 SLC7A5 KRT9 ZBTB40 FHIP2B OR2S2 DST NKX6-1 APC2 TMEM94 ADGRE3
RMND5B DRC11 ZNF688 GOSR2 B4GALT7 CEACAM4 IHH HNRNPUL2 PLCB2 GSTT4 RBPMS SGCD RPS6 TNKS AGPAT3 NOL6 KRTAP1-1 TAS2R9 EVI5 LMF2 CACNB1 SQSTM1 HTR1A PRKAR1B C1orf159
SFT2D2 RNF40 SLC2A11 ARL2BP PPARA ALDOAP2 NIN SLC68A1 PAK4 CRYGB PLOD3 LMX1B PDZD7 PRKCSH ATG13 HNRNPA3P1 CROCCP3 NUDCD3 FLT4 CCDC9 GGA2 ECE2 TRAPPC9 SORT1 PHLDB1
DCTD ULBP1 STRN PCYT1A COPG1 TCL6 CREG1 HYOU1 BACH1 SLC25A40 ARHGEF12 SAMD4B RTEL1 PRSS53 SLC61A1 SH3PXD2A CABP5 PIDD1 INSR EXOC6B NCLN LMAN1L TWF1 PARP6 CLCNKB
CES1P1 TCF20 ATP6V0A1 GLRA3 HNF1A CTIF NRG1 GABRR2 KCNA4 ADAMTS13 EIF2AK1 TAFAZZIN CAPN10 PTPRS SCTR IL21 OCLM CPLX2 MAST2 OR7E24 MCM3AP HFE RNF216 ADCY10 ASMT
ALG12 RXRB SIRT5 LRRC41 ALOXE3 SEL1L MED8 FGF21 TRIB3 INTS9 GPR32 AP5S1 PTGDR HSPB1 ZMYM6 TMEM214 IFT54 ALOX12B KIR2DL2 SLC23A2 CTNS LAMP1 XYLB RRBP1 RANBP3
BTN1A1 ETFB TTLL4 ZBTB7C NDST1 MYH14 CEP131 DNAJC16 GPR45 TRIM10 KRT37 ZFPL1 NF1 EXTL3 TRAPPC11 CC2D1A CLASP1 SLC8A1 STX4 DHX57 TP63 MAFK TEDAR RAB2A PTPN18
MFN2 PLXNA1 TRIM29 SBF1 SLC24A1 NRXN3 VHL CASP10 IL3 NAGLU NPAP1 ZNF471 AOC4P E2F4 SLC39A9 SMG7 APBA1 TBX6 PLD2 TGOLN2 MGAT1 KIAA1654 FBXL8 OTUD7B ATG4B
LRAT USP49 MARCHF2 SGK2 TAS2R16 CACNG5 ADCK2 ZNF484 TMEM127 AFF2 PART1 LAMB4 NDUFA13 SPCS3 IL36RN DXO RABGGTA VRK2 VPS41 SEMA3F HECW1 HCFC1 CTDSPL IKBKG PROP1
SPRYD7 KIR2DS3 LINC00339 GPR137 DNAJB6 UBE4B VCPIP1 ARAP1 CEP250 NPVF TRBC2 TRPA1 MAPK11 TREX1 XIAP GSR ONECUT1 ZNF550 AP3B1 ATP2C1 PNPLA2 MROH9 RRP1 OSBPL10 CLCN1
CTSD DENND6B EPB41L1 HR TAS2R4 DNAJB12 PCNA WIPI2 TRGV5 ZNF556 TBC1D22A SLC25A20 VAV2 OR1F1 SEC61A1 TOP3B GRIP2 AP1B1 SEMA6D TMCC1 RBBP4 ZMIZ2 GTF2E2 SEMA4F BMP2K

Set: TRIB3 knockdown 96h HEPG2
